Organism: Homo sapiens
Source: Harmonizome dataset LINCS L1000 CMAP Signatures of Differentially Expressed Genes for Small Molecules
Set type: small molecule perturbation
Association: gene-small molecule associations by differential expression of gene following small molecule perturbation
Measurement: gene expression by L1000 assay

Increased expression (52):
1060P11.3, ABCG1, AZGP1, CAPG, CD74, CEBPZ, CFB, COL3A1, CTNND1, CYP4B1, EAPP, EDNRB, FCMR, FN1, GNAS, GPR137B, H2AC6, H2BC21, H2BC5, HBP1, HMOX1, IFITM1, INPP4B, ITGA6, KLF9,
LBH, LRIG1, LRRC15, LUM, MACROH2A1, MDFIC, NDFIP1, NEFH, PCK1, PDCD4, PDGFD, PIK3IP1, PLCB1, PLEKHJ1, RARRES2, REG1B, RGCC, RTN2, SAMSN1, SELENOP, SPARC, THY1, TIMP3, TM7SF2, TWIST1,
XIST, YPEL5

Decreased expression (48):
- ABCC5 (ATP binding cassette subfamily C member 5)
- ADO (2-aminoethanethiol dioxygenase)
- AK2 (adenylate kinase 2)
- AKAP12 (A-kinase anchoring protein 12)
- ALDH1A2 (aldehyde dehydrogenase 1 family member A2)
- AMIGO2 (adhesion molecule with Ig like domain 2)
- ATG3 (autophagy related 3)
- AXL (AXL receptor tyrosine kinase)
- BNIP3 (BCL2 interacting protein 3)
- CA12 (carbonic anhydrase 12)
- CDC25A (cell division cycle 25A)
- CHPT1 (choline phosphotransferase 1)
- CRISP3 (cysteine rich secretory protein 3)
- DKK1 (dickkopf Wnt signaling pathway inhibitor 1)
- FASN (fatty acid synthase)
- GPI (glucose-6-phosphate isomerase)
- HILPDA (hypoxia inducible lipid droplet associated)
- HK2 (hexokinase 2)
- HSPA8 (heat shock protein family A (Hsp70) member 8)
- HSPB8 (heat shock protein family B (small) member 8)
- KRT13 (keratin 13)
- LBR (lamin B receptor)
- LOC100505650
- MBOAT7 (membrane bound acylglycerophosphatidylinositol O-acyltransferase MBOAT7)
- MMP7 (matrix metallopeptidase 7)
- MPO (myeloperoxidase)
- MRPL12 (mitochondrial ribosomal protein L12)
- MYBPC1 (myosin binding protein C1)
- NOLC1 (nucleolar and coiled-body phosphoprotein 1)
- NPR3 (natriuretic peptide receptor 3)
- NTRK2 (neurotrophic receptor tyrosine kinase 2)
- ODC1 (ornithine decarboxylase 1)
- PCDH9 (protocadherin 9)
- PFKP (phosphofructokinase, platelet)
- RFC5 (replication factor C subunit 5)
- RHOB (ras homolog family member B)
- RRM2 (ribonucleotide reductase regulatory subunit M2)
- S100A2 (S100 calcium binding protein A2)
- SFN (stratifin)
- SLC3A1 (solute carrier family 3 member 1)
- SNX10 (sorting nexin 10)
- SPRR1A (small proline rich protein 1A)
- SRSF6 (serine and arginine rich splicing factor 6)
- SUV39H1 (SUV39H1 histone lysine methyltransferase)
- TLCD3A (TLC domain containing 3A)
- TPSAB1 (tryptase alpha/beta 1)
- TSC22D1 (TSC22 domain family member 1)
- TYMS (thymidylate synthetase)

Set: BRD-K94012289_OSI-027_BT20_24_h_0.12_um
